Organism: Homo sapiens
Source: Harmonizome dataset Tahoe Therapeutics Tahoe 100M Perturbation Atlas
Set type: drug perturbation
Association: gene-drug perturbation associations by differential expression of gene following drug perturbation
Measurement: gene expression by RNA-seq

Increased expression (100):
NAMPT, SMOX, MYH9, FTH1, SMAD3, PRRC2C, NPM1, OSMR, AHR, BNIP3, GBE1, ETV6, DOCK5, ITGA2, PLOD2, VEGFA, P4HA1, PPFIBP1, ABCA1, WDR26, HIF1A, CAB39, RPS12, BASP1, B4GALT5,
APLP2, ENO2, MAP4K4, RUNX2, EEF2, TMEM165, NRIP1, TXNIP, ETNK1, PCBP2, AVL9, ADAR, UGCG, ITGA1, DST, OGA, SMYD3, LRP5, ITGB5, MAP3K9, GPCPD1, SPRED1, EIF4A1, CTNNB1, SLC2A1,
TPM3, FNDC3B, HDGF, FBXL5, PLPP6, SREK1, RPL37A, MACF1, BCLAF1, TMEM156, CD44, EIF3A, FBXO32, PRELID2, HSP90AB1, SFPQ, GIGYF2, GLIS3, CENPF, PTPN1, HNRNPA1, HUWE1, MCTP2, PKM, MTR,
ADD3, FAM20C, ATP2B4, NPC1, ZNRF1, POLR2B, SYNJ2, UBXN4, ARHGEF12, SHB, TGFBR2, PELO, AKAP9, MYL6, WWTR1, CTNND1, TLN1, EYA1, RPS3, MGST1, UBR4, AFDN, DSCAM, SLTM, ZNF638

Decreased expression (100):
GAPDH, CXCL8, HSPA5, NRG1, CYP1B1, HSP90B1, FN1, TPT1, ERO1A, H1-0, PTMA, RPL35A, CANX, TMSB10, RPS6, ZSWIM6, IER3, FTL, HLA-B, RPS24, INTS6, TFPI2, ABL2, SOD2, TMEM263,
PSMD14, CALM2, RPL34, GFPT1, CD55, HSP90AA1, S100A10, TRA2A, RHEB, ZFP36L1, ARF1, SQSTM1, RPL12, RABGEF1, GNB1, FBXO11, VCL, NCOA7, PTK2, SLC5A3, TMSB4X, SPDYA, LMNA, CNOT2, EPS8,
ATP2B1, HILPDA, ASPH, CHCHD2, PDIA3, EMP1, PLEKHB2, TM4SF1, STAU1, RAB7A, CXCL1, ARL6IP1, EGR1, MORF4L2, SCD, IFRD1, CTSD, FUS, MARCHF6, UBC, ATF6, IGFBP3, RICTOR, QKI, PTGS2,
TPI1, HMGA1, MAP1B, FOSB, HNRNPA2B1, ARIH1, ATF3, PALLD, FNDC3A, NIPBL, MKLN1, ZC3HAV1, SLC38A2, RPL38, ATP1B1, NFKBIZ, UGDH, AEBP2, RAB3GAP1, VDAC1, HMGB1, RPS5, LY6E, JUN, ARPC2

Set: Ivabradine (hydrochloride)_SW 900
Ivabradine (hydrochloride) perturbation in SW 900 cell line (Tahoe Therapeutics)
